# Insoluble Proteins Enriched In Brain Of 5 Wk R6/2 Mice Vs WT PMID29166617

Organism: Mus musculus
Source: Enrichr library HDSigDB Mouse 2021
Set type: gene signatures collected for Huntington's disease research
Resource: https://www.hdinhd.org/

Genes (49):
Abcb7, Agrn, Aldoc, Cenpv, Chtop, Cse1l, Ddx24, Dmd, Eif2b5, Exoc4, Farp1, Fasn, Glul, Gng2, Gpr158, Hacd2, Htt, Kcnq3, Larp7-ps, Lzts1, Mapk8ip3, Marcksl1, Mlc1, Mpp2, Nbea,
Ndufa6, Nf1, Nid1, Nipa1, Pdha1, Pdha2, Pllp, Ppfia1, Ppme1, Prpf3, Rab11fip2, Rasa3, Rbm26, Rnf2, Rps2, Sart1, Shfl, Slc25a12, Slc25a22, Tanc2, Tatdn2, Traf3, Unc13c, Vps35

Study: PMID:29166617
